# Abiraterone acetate_C32

Organism: Homo sapiens
Source: Harmonizome dataset Tahoe Therapeutics Tahoe 100M Perturbation Atlas
Set type: drug perturbation
Association: gene-drug perturbation associations by differential expression of gene following drug perturbation
Measurement: gene expression by RNA-seq

Abiraterone acetate perturbation in C32 cell line (Tahoe Therapeutics)

Increased expression (100):
FN1 CD109 NDRG1 EIF4H VGF PPFIA4 LOC112694756 IGFBP3 KIRREL1 ZMIZ1 UBR5 TMEM178B LEF1 ARRDC3 A2M RNASE12 GNPDA1 MIDEAS SRRM2 CABIN1 FBXO7 HIVEP3 SETBP1 SSBP3 RPL3
INPP4B EEF2 GBE1 FLNA PRELID2 NBAS PPP1R15A PLEC MCL1 SLC6A6 TMEM255B ZYX ITPR1 SPTBN1 HIVEP2 UAP1 MGAT5 NUP58 ACTN1 GLS2 STRIP2 RNF150 NUMA1 NFE2L1 ETV3
RNF213 WWP2 SLC2A1 KDM3A MYH9 HLA-C FYN RELT SPSB1 SND1 SLC2A3 ERRFI1 IVNS1ABP BNIP3L DDIT4 STOM SOX13 NFATC2 HOOK2 PRKAR1A PRRC2A DCAF8 HUWE1 SERGEF SCARB1
EXOC4 VEGFA TMF1 PPME1 TNFRSF14 FRMD6 FOSL1 CHSY1 SLC7A5 DYNC1H1 ST3GAL1 TIPARP PLXNB2 TBC1D22A RIPK4 CEMIP2 SNTB1 GRAMD4 SEC24D BCL9L IQGAP3 PTTG1IP EFCAB13 NEK6 SYNM

Decreased expression (100):
GAPDH, VIM, SERPINE2, FMN1, IMMP2L, TMSB10, HLA-B, GPC6, MT2A, MAGI2, S100A6, IFI16, NLGN1, IGFBP5, RPLP1, PTMA, NUCKS1, MKLN1, ACTG1, DCBLD2, PRKRIP1, IER3, DCT, PGK1, FTL,
GDF15, S100A9, RHEB, SRPK2, TPT1, PTPN12, PABPC1, RPS8, HSPA5, RPLP2, ENO1, SCD, WSB1, CALD1, SMURF1, TAX1BP1, RAB7A, S100A10, HSP90B1, TAGLN2, SLC25A36, LGALS1, MTPN, LAMB1, ARPC1B,
TMTC2, IFI6, LOC102724023, MARCKS, RPL37A, NPAS2, RPS19, CUX1, ARL6IP1, GNAS, RPS6, CD63, YWHAZ, EHBP1, POTEF, CALU, FUS, BRAF, RPL35A, PTPRD, KHDRBS1, COL19A1, FNDC3B, AKAP9, ARPC2,
RPL34, ESYT2, FRMD4A, RAD21, RPL19, ZMYND8, KMT2E, KDM2A, RPLP0, EGR1, RLF, HSP90AA1, PKM, B2M, TMEM158, IFITM3, FBXO11, RPL12, MMP16, COG5, ARHGAP5, UBE2H, ACSL3, SEPTIN7, OSMR
